SALERMIDE
Homo sapiens, PTMsigDB

Category: sites that change under a drug in P100 assays

Proteins with sites that go up (65):
- A9Z1X7: S778 up
- ALYREF (Aly/REF export factor): S8 up
- ARK2N (arkadia (RNF111) N-terminal like PKA signaling regulator 2N): S145 up
- ATRX (ATRX chromatin remodeler): S731 up
- BCKDK (branched chain keto acid dehydrogenase kinase): S31 up
- BYSL (bystin like): S98 up
- CAMSAP1 (calmodulin regulated spectrin associated protein 1): S872 up
- CAST (calpastatin): S364 up
- CDK2 (cyclin dependent kinase 2): Y15 up
- CDK3 (cyclin dependent kinase 3): Y15 up
- EIF2AK2 (eukaryotic translation initiation factor 2 alpha kinase 2): S83 up
- EIF4G1 (eukaryotic translation initiation factor 4 gamma 1): S1092 up
- FAM111A (FAM111 trypsin like peptidase A): S62 up
- GLI2 (GLI family zinc finger 2): S970 up
- GORASP2 (golgi reassembly stacking protein 2): T222 up
- H1-10 (H1.10 linker histone): S31 up
- IRF2BP2 (interferon regulatory factor 2 binding protein 2): S240 up
- KIF1B (kinesin family member 1B): S1487 up
- KIFAP3 (kinesin associated protein 3): S60 up
- LARP1 (La ribonucleoprotein 1, translational regulator): S548 up
- LDB1 (LIM domain binding 1): S302 up
- LMO7 (LIM domain 7): S751 up
- MACF1 (microtubule actin crosslinking factor 1): S1376 up
- MAP1B (microtubule associated protein 1B): S1443 up
- MAP4 (microtubule associated protein 4): S806 up; S14 up
- MARK3 (microtubule affinity regulating kinase 3): S419 up
- MDC1 (mediator of DNA damage checkpoint 1): S168 up
- MPRIP (myosin phosphatase Rho interacting protein): T542 up; S977 up
- MTDH (metadherin): S298 up
- MZT2B (mitotic spindle organizing protein 2B): S152 up
- NCOR2 (nuclear receptor corepressor 2): S67 up
- NOP56 (NOP56 ribonucleoprotein): S520 up
- NPM1 (nucleophosmin 1): T199 up
- NR4A1 (nuclear receptor subfamily 4 group A member 1): S351 up
- PAK4 (p21 (RAC1) activated kinase 4): S181 up
- PALLD (palladin, cytoskeletal associated protein): S641 up
- PCM1 (pericentriolar material 1): S93 up
- PDCD11 (programmed cell death 11): S1360 up
- PGM2 (phosphoglucomutase 2): S165 up
- PLEC (plectin): S4382 up
- PLEKHA5 (pleckstrin homology domain containing A5): S855 up
- PUM1 (pumilio RNA binding family member 1): S209 up
- RANBP2 (RAN binding protein 2): S1443 up
- RAP1GAP2 (RAP1 GTPase activating protein 2): S507 up
- RBM15B (RNA binding motif protein 15B): S562 up
- RBMX (RNA binding motif protein X-linked): S88 up
- RGPD3 (RANBP2 like and GRIP domain containing 3): S797 up
- RTKN (rhotekin): S106 up
- SCAF11 (SR-related CTD associated factor 11): S796 up
- SF3B1 (splicing factor 3b subunit 1): T227 up
- SIPA1L1 (signal induced proliferation associated 1 like 1): S1127 up
- SIPA1L3 (signal induced proliferation associated 1 like 3): S100 up
- SMCR8 (SMCR8-C9orf72 complex subunit): S498 up
- STK10 (serine/threonine kinase 10): T952 up
- THRAP3 (thyroid hormone receptor associated protein 3): S248 up
- TJP1 (tight junction protein 1): S1570 up
- TOM1L2 (target of myb1 like 2 membrane trafficking protein): S479 up
- TOP2B (DNA topoisomerase II beta): S1581 up
- TRA2B (transformer 2 beta homolog): S97 up
- UBL7 (ubiquitin like 7): S230 up
- UMPS (uridine monophosphate synthetase): S214 up
- WBP11 (WW domain binding protein 11): S237 up
- WIZ (WIZ zinc finger): S1017 up
- ZFP36 (ZFP36 zinc finger CCCH-type): S186 up
- ZNF638 (zinc finger protein 638): S605 up

Proteins with sites that go down (51):
- PKP3 (plakophilin 3): S95 down
- CEP170B (centrosomal protein 170B): S1179 down
- CRTC3 (CREB regulated transcription coactivator 3): S62 down
- PTPN14 (protein tyrosine phosphatase non-receptor type 14): S465 down
- SRRM2 (serine/arginine repetitive matrix 2): S876 down
- PJA1 (praja ring finger ubiquitin ligase 1): S70 down
- PHF6 (PHD finger protein 6): S155 down
- LIMA1 (LIM domain and actin binding 1): S15 down
- SH3RF3 (SH3 domain containing ring finger 3): S381 down
- SLC20A2 (solute carrier family 20 member 2): S324 down
- HDGFL2 (HDGF like 2): S454 down
- P12763: S323 down
- API5 (apoptosis inhibitor 5): S464 down
- ARAF (A-Raf proto-oncogene, serine/threonine kinase): S186 down
- PRKCA (protein kinase C alpha): S226 down
- AHSG (alpha 2-HS glycoprotein): S138 down
- EHD2 (EH domain containing 2): S468 down
- RUNX1 (RUNX family transcription factor 1): S212 down
- HNRNPA2B1 (heterogeneous nuclear ribonucleoprotein A2/B1): S201 down
- FOXK2 (forkhead box K2): S398 down
- RPRD1B (regulation of nuclear pre-mRNA domain containing 1B): S134 down
- PHLDB1 (pleckstrin homology like domain family B member 1): S419 down
- MARCKSL1 (MARCKS like 1): S36 down
- MAP3K20 (mitogen-activated protein kinase kinase kinase 20): S727 down
- SMARCA5 (SNF2 related chromatin remodeling ATPase 5): S116 down
- CSPP1 (centrosome and spindle pole associated protein 1): S459 down
- FOSL2 (FOS like 2, AP-1 transcription factor subunit): S200 down
- CNOT12 (CCR4-NOT transcription complex subunit 12): S672 down
- PAPOLG (poly(A) polymerase gamma): S648 down
- UBAP2L (ubiquitin associated protein 2 like): S609 down
- HUWE1 (HECT, UBA and WWE domain containing E3 ubiquitin protein ligase 1): S1084 down
- PRP4K (pre-mRNA processing factor kinase PRP4K): Y849 down
- DDX46 (DEAD-box helicase 46): S804 down
- EIF4ENIF1 (eukaryotic translation initiation factor 4E nuclear import factor 1): S670 down
- MYO18A (myosin XVIIIA): S1942 down
- KHSRP (KH-type splicing regulatory protein): S480 down
- SIPA1 (signal-induced proliferation-associated 1): S67 down
- JPT1 (Jupiter microtubule associated homolog 1): S87 down
- LAD1 (ladinin 1): S272 down
- CHAF1A (chromatin assembly factor 1 subunit A): S772 down
- RABGAP1 (RAB GTPase activating protein 1): S42 down
- CSNK2B (casein kinase 2 beta): S209 down
- UBTF (upstream binding transcription factor): S389 down
- ZC3H18 (zinc finger CCCH-type containing 18): S534 down
- CEP170 (centrosomal protein 170): S466 down
- ITGB4 (integrin subunit beta 4): S1518 down
- AKIRIN2 (akirin 2): S21 down
- SETD2 (SET domain containing 2, histone lysine methyltransferase): T2056 down
- RAPGEF6 (Rap guanine nucleotide exchange factor 6): S1494 down
- HSP90AB1 (heat shock protein 90 alpha family class B member 1): S255 down
- HNRNPU (heterogeneous nuclear ribonucleoprotein U): S4 down
